Set: BRD-K39757396_-666_HEPG2_6.0_h_10.0_um
Species: Homo sapiens
Database: Harmonizome dataset LINCS L1000 CMAP Signatures of Differentially Expressed Genes for Small Molecules
Set type: small molecule perturbation
Association: gene-small molecule associations by differential expression of gene following small molecule perturbation
Measurement: gene expression by L1000 assay

Increased expression (46):
- IDO1 (indoleamine 2,3-dioxygenase 1)
- SLC2A3 (solute carrier family 2 member 3)
- PMAIP1 (phorbol-12-myristate-13-acetate-induced protein 1)
- CA12 (carbonic anhydrase 12)
- GCLC (glutamate-cysteine ligase catalytic subunit)
- BAMBI (BMP and activin membrane bound inhibitor)
- 1060P11.3
- DUSP5 (dual specificity phosphatase 5)
- MT1M (metallothionein 1M)
- LOX (lysyl oxidase)
- TGIF1 (TGFB induced factor homeobox 1)
- STC2 (stanniocalcin 2)
- MT1E (metallothionein 1E)
- GSDME (gasdermin E)
- KLF9 (KLF transcription factor 9)
- KDM3A (lysine demethylase 3A)
- CHIC2 (cysteine rich hydrophobic domain 2)
- CHI3L1 (chitinase 3 like 1)
- ATF3 (activating transcription factor 3)
- UCHL1 (ubiquitin C-terminal hydrolase L1)
- FOSL1 (FOS like 1, AP-1 transcription factor subunit)
- ID2 (inhibitor of DNA binding 2)
- SFRP1 (secreted frizzled related protein 1)
- SLC38A1 (solute carrier family 38 member 1)
- SERPINE1 (serpin family E member 1)
- ADAM12 (ADAM metallopeptidase domain 12)
- SOD2 (superoxide dismutase 2)
- TUSC3 (tumor suppressor candidate 3)
- BNIP3L (BCL2 interacting protein 3 like)
- DEPP1 (DEPP autophagy regulator 1)
- TFPI2 (tissue factor pathway inhibitor 2)
- DDIT4 (DNA damage inducible transcript 4)
- MAFF (MAF bZIP transcription factor F)
- VEGFA (vascular endothelial growth factor A)
- ABHD4 (abhydrolase domain containing 4, N-acyl phospholipase B)
- NT5E (5'-nucleotidase ecto)
- ZFP36 (ZFP36 zinc finger CCCH-type)
- FABP4 (fatty acid binding protein 4)
- HILPDA (hypoxia inducible lipid droplet associated)
- PPP1R3C (protein phosphatase 1 regulatory subunit 3C)
- F2RL1 (F2R like trypsin receptor 1)
- ADM (adrenomedullin)
- TMEM158 (transmembrane protein 158)
- STC1 (stanniocalcin 1)
- TNFAIP6 (TNF alpha induced protein 6)
- NOX4 (NADPH oxidase 4)

Decreased expression (33):
- CDKN2A (cyclin dependent kinase inhibitor 2A)
- LYST (lysosomal trafficking regulator)
- TARP (TCR gamma alternate reading frame protein)
- CXCL12 (C-X-C motif chemokine ligand 12)
- NR2F1 (nuclear receptor subfamily 2 group F member 1)
- QPRT (quinolinate phosphoribosyltransferase)
- TENT5A (terminal nucleotidyltransferase 5A)
- SLPI (secretory leukocyte peptidase inhibitor)
- AZU1 (azurocidin 1)
- SORL1 (sortilin related receptor 1)
- CTSG (cathepsin G)
- ISG15 (ISG15 ubiquitin like modifier)
- GDPD5 (glycerophosphodiester phosphodiesterase domain containing 5)
- FOLR1 (folate receptor alpha)
- FYB1 (FYN binding protein 1)
- VAT1 (vesicle amine transport 1)
- EPHA3 (EPH receptor A3)
- TCN1 (transcobalamin 1)
- RNASE3 (ribonuclease A family member 3)
- S100P (S100 calcium binding protein P)
- IFI27 (interferon alpha inducible protein 27)
- VCAM1 (vascular cell adhesion molecule 1)
- CFD (complement factor D)
- S100A7 (S100 calcium binding protein A7)
- ELANE (elastase, neutrophil expressed)
- LEPR (leptin receptor)
- HBB (hemoglobin subunit beta)
- DMD (dystrophin)
- STAT1 (signal transducer and activator of transcription 1)
- CEBPA (CCAAT enhancer binding protein alpha)
- CLU (clusterin)
- LPCAT1 (lysophosphatidylcholine acyltransferase 1)
- IFIT1 (interferon induced protein with tetratricopeptide repeats 1)
